# Allopurinol_SNU-1

Organism: Homo sapiens
Source: Harmonizome dataset Tahoe Therapeutics Tahoe 100M Perturbation Atlas
Set type: drug perturbation
Association: gene-drug perturbation associations by differential expression of gene following drug perturbation
Measurement: gene expression by RNA-seq

Allopurinol perturbation in SNU-1 cell line (Tahoe Therapeutics)

Increased expression (100):
TMSB4X, EEF2, EZR, SCD, HIVEP2, ADAM10, GBE1, ITGB1, EXT1, GOLGA4, ZCCHC7, KDM4C, LDHA, RTN4, FLNB, ANKRD12, HSP90AB1, DSCAM, USP34, PCBP2, TBC1D22A, CACNB4, IBTK, EGFR, NBAS,
NCEH1, EIF4B, TJP1, TXNIP, AKAP9, IARS1, SRRM2, HDAC9, BIRC6, SMC3, AHI1, SQSTM1, SBF2, EFNA5, CITED2, PRKRIP1, SAMD4A, RHBDD1, DUSP4, ASPH, YAP1, MON2, HSPA9, ZBTB20, JMJD1C,
PPP1R15A, EIF4A2, GOLGB1, ANKRD17, PLEKHA4, ARRDC3, KMT2E, CD55, CRIM1, PDGFC, RBM25, MGAT5, TBK1, BNIP3L, ENO2, COG6, MBNL2, MINDY2, ARF4, ATXN2, PPP3CA, YEATS2, ATRN, SERPINB1, GNPDA1,
ACBD3, RALGAPA2, PKM, SYNCRIP, TBC1D15, COG5, SLC38A2, ZNF292, TBC1D32, KMT5B, ANKRD36, VPS13A, EPB41, SEC31A, ATM, RB1CC1, CEP350, MYOF, AMOTL2, VPS13B, ARID1A, ARHGEF10, DYNC1H1, PMM2, LPP

Decreased expression (100):
- AHNAK (AHNAK nucleoprotein)
- B3GALT1 (beta-1,3-galactosyltransferase 1)
- BMP10 (bone morphogenetic protein 10)
- VCL (vinculin)
- FOXP1 (forkhead box P1)
- GAPDH (glyceraldehyde-3-phosphate dehydrogenase)
- HSP90B1 (heat shock protein 90 beta family member 1)
- CPED1 (cadherin like and PC-esterase domain containing 1)
- TPT1 (tumor protein, translationally-controlled 1)
- HSPA5 (heat shock protein family A (Hsp70) member 5)
- SSBP2 (single stranded DNA binding protein 2)
- NFAT5 (nuclear factor of activated T cells 5)
- GLI3 (GLI family zinc finger 3)
- MKI67 (marker of proliferation Ki-67)
- RPLP1 (ribosomal protein lateral stalk subunit P1)
- NAV2 (neuron navigator 2)
- DLG1 (discs large MAGUK scaffold protein 1)
- PDE4D (phosphodiesterase 4D)
- RPL26 (ribosomal protein L26)
- PDE4B (phosphodiesterase 4B)
- RPS6 (ribosomal protein S6)
- RPL34 (ribosomal protein L34)
- RPL19 (ribosomal protein L19)
- PPM1L (protein phosphatase, Mg2+/Mn2+ dependent 1L)
- RPS21 (ribosomal protein S21)
- RBMS3 (RNA binding motif single stranded interacting protein 3)
- RFC3 (replication factor C subunit 3)
- CCND1 (cyclin D1)
- TNFRSF11B (TNF receptor superfamily member 11b)
- PTMA (prothymosin alpha)
- ZNF438 (zinc finger protein 438)
- RPS8 (ribosomal protein S8)
- HSPH1 (heat shock protein family H (Hsp110) member 1)
- GNAS (GNAS complex locus)
- RPL35A (ribosomal protein L35a)
- HSP90AA1 (heat shock protein 90 alpha family class A member 1)
- PDE7B (phosphodiesterase 7B)
- KDM3A (lysine demethylase 3A)
- CAMKMT (calmodulin-lysine N-methyltransferase)
- TM4SF1 (transmembrane 4 L six family member 1)
- HSPB1 (heat shock protein family B (small) member 1)
- TTC28 (tetratricopeptide repeat domain 28)
- IMMP2L (inner mitochondrial membrane peptidase subunit 2)
- RPS25 (ribosomal protein S25)
- NAMPT (nicotinamide phosphoribosyltransferase)
- EBNA1BP2 (EBNA1 binding protein 2)
- SMC4 (structural maintenance of chromosomes 4)
- UNC13A (unc-13 homolog A)
- WAC (WW domain containing adaptor with coiled-coil)
- CALR (calreticulin)
- RPS27A (ribosomal protein S27a)
- CRPPA (CDP-L-ribitol pyrophosphorylase A)
- MTHFD1L (methylenetetrahydrofolate dehydrogenase (NADP+ dependent) 1 like)
- SLC1A3 (solute carrier family 1 member 3)
- RPL27A (ribosomal protein L27a)
- NUCKS1 (nuclear casein kinase and cyclin dependent kinase substrate 1)
- CYB5B (cytochrome b5 type B)
- RPS14 (ribosomal protein S14)
- BICD1 (BICD cargo adaptor 1)
- S100A4 (S100 calcium binding protein A4)
- WSB1 (WD repeat and SOCS box containing 1)
- RPS20 (ribosomal protein S20)
- ZFAND3 (zinc finger AN1-type containing 3)
- RPL36 (ribosomal protein L36)
- RPL35 (ribosomal protein L35)
- TPI1 (triosephosphate isomerase 1)
- RPL38 (ribosomal protein L38)
- NT5C2 (5'-nucleotidase, cytosolic II)
- NMD3 (NMD3 ribosome export adaptor)
- RPL23 (ribosomal protein L23)
- RPS16 (ribosomal protein S16)
- KPNB1 (karyopherin subunit beta 1)
- HMGB1 (high mobility group box 1)
- CEP112 (centrosomal protein 112)
- HNRNPH1 (heterogeneous nuclear ribonucleoprotein H1)
- ACTG1 (actin gamma 1)
- RPS19 (ribosomal protein S19)
- RPS23 (ribosomal protein S23)
- ITGA10 (integrin subunit alpha 10)
- HNRNPU (heterogeneous nuclear ribonucleoprotein U)
- TOP2A (DNA topoisomerase II alpha)
- TSC22D2 (TSC22 domain family member 2)
- ZEB1 (zinc finger E-box binding homeobox 1)
- MYO5C (myosin VC)
- SDK1 (sidekick cell adhesion molecule 1)
- RPL28 (ribosomal protein L28)
- S100A10 (S100 calcium binding protein A10)
- HIBCH (3-hydroxyisobutyryl-CoA hydrolase)
- MARCHF6 (membrane associated ring-CH-type finger 6)
- RPS3 (ribosomal protein S3)
- TUBB4B (tubulin beta 4B class IVb)
- CDC73 (cell division cycle 73)
- CALM2 (calmodulin 2)
- CSE1L (chromosome segregation 1 like)
- TCF7L2 (transcription factor 7 like 2)
- DIAPH3 (diaphanous related formin 3)
- EXOC4 (exocyst complex component 4)
- TMSB10 (thymosin beta 10)
- FAF1 (Fas associated factor 1)
- ENOX1 (ecto-NOX disulfide-thiol exchanger 1)
